Organism: Homo sapiens
Source: Harmonizome dataset LINCS L1000 CMAP CRISPR Knockout Consensus Signatures
Set type: gene perturbation
Association: gene-gene associations by differential expression of gene A following perturbation of gene B
Measurement: gene expression by L1000 assay

Increased expression (250):
MAP7, CA2, TMEM158, DNAJA3, SLC5A6, FGFR3, CD40, FASN, BCL11A, GSTA1, GLUL, ARNT2, PRKAR2B, ESR1, MMP9, KRT13, TFF1, NRGN, SDC2, TMSB15A, GREM1, UGT2B28, MSMO1, BIRC5, S100A8,
RAD23B, DGKZ, KRT19, DCK, MREG, CCNA2, SLC6A8, CXCL9, GAL, INSIG1, PAFAH1B3, PRC1, H1-10, PDAP1, HILPDA, ORC1, IGFBP2, MAD2L1, RAB25, APOA1, MAP3K5, SNCA, HMBS, DLGAP5, ENO2,
POLE2, RNPS1, CDH3, OIP5, CSTA, KIF20A, FABP4, BEX1, NEK2, ADAM28, FKBP5, HCRT, RMND1, ASPM, TPD52L1, STXBP2, AURKB, SLC39A8, AMD1, CALR, APMAP, COMMD8, PLK1, NHERF1, ATG5,
CELSR1, POLR2I, COL10A1, COXFA4L2, TSPAN13, SNRPB, NUSAP1, HHEX, CRYM, SRSF1, ELP5, MAT2A, KLHDC3, CD36, DCPH1, DHCR7, CDCA3, IDO1, FABP6, FOXM1, CLDND1, MNDA, GINS1, SPC25, MYBL2,
PLA2G4A, RAD23A, SIAH2, ATP10D, NDC1, ATP6V1D, ITGAE, SINHCAF, PBK, PRPF19, EMX2, COG7, AP2S1, ECT2, PSRC1, RAB38, GTSE1, CXADR, AUTS2, PRMT1, LSP1, PITX1, SPINT2, NTS, PFKL,
PDZK1, KRT8, ILK, U2AF1, EPHA1, LYL1, ITPR1, ESPL1, HBZ, SNRPA, FGFR2, QRSL1, ESRP1, COL18A1, MED28, RMI1, CENPF, HCK, ABHD10, TFRC, PXDN, ASF1B, GUCY1A1, DEPDC1, PCLO,
S100A9, EIF5A, MYBL1, RCN2, NUCKS1, PRR7, TCL1A, BTK, DBF4, GANAB, WASF1, RGCC, TBC1D9, MCF2L, CPOX, H2AZ1, CSK, PUM2, NT5DC2, PEA15, HADHA, BCKDHA, GTF2I, IL7, CDT1,
HYOU1, GJA1, CA9, CYP26A1, MRPL42, ATXN10, LMNB2, EHF, PLEKHF2, CRABP2, LIG1, CNOT3, FCER1A, MRPS12, MMP11, ECI1, ACP1, PPID, HMGB2, ZNF652, CCKBR, STMN1, PDE2A, WFDC2, LBR,
SPARCL1, LTF, LRRC15, CAND1, BEX3, KIF23, NCAPH, TDP1, ALPL, CENPU, IFNAR1, ALCAM, SERPINB3, STEAP1B, RBM38, SPINK5, DTYMK, ANKS1B, PTMS, PAM16, RUVBL1, RAD51AP1, ZNF274, YKT6, CDC20,
SRSF7, CASP2, STAT5B, POLD1, COPS4, AP1M2, PTGER3, RBMX, TRABD, FOXE1, TTK, TOP2A, COPS7A, APEX1, UBE2D3, BSPRY, LAPTM5, SFI1, AP2M1, NOP16, TSPAN5, SPTSSA, RETREG1, BUB1, PF4

Decreased expression (250):
IFI27, IFI44L, IFI6, ISG15, IFIT1, LGALS3BP, MX1, AKR1C3, G0S2, TSPAN8, ITM2A, GNAS, JAG1, OAS1, RPS4Y1, TM4SF1, AKR1C2, SYNM, CHAC1, TENT5A, TNFRSF10B, CCL20, DKK1, ZMAT3, ABCG1,
CRYAB, CXCL8, S100P, SPINK1, CDKN1A, SRPX, HMOX1, ASS1, ALDH1A3, SSBP2, RPS27L, CCN2, COQ8A, OAS2, ABCA1, COL5A2, APOD, INAVA, HSPA1A, LAMC2, IFI44, MVP, SLC39A4, ACTA1, PMEPA1,
AKR1C1, LIMCH1, TLR4, ABCC3, RTN2, SMAD7, LAMB3, CKM, CX3CR1, AMIGO2, KRT14, KLF10, PDGFRA, IFIT3, ATP1A2, AQP3, ANK2, GPX2, LAMA3, SFN, AKR1B10, KLHL41, TGFBI, LIF, TXLNA,
POSTN, DNMBP, HGF, MX2, IGFBP6, ABCA8, ATP9A, CYP1B1, OAS3, MAF, HSPB8, MAP1B, DEFB1, SECISBP2L, SQSTM1, MPDZ, DCN, HNMT, IFIT2, TGFBR3, FTH1, ADAMTS5, GABARAPL1, SRC, AOC1,
ITGAV, IRS2, MYL1, HERC6, MAFB, JMJD1C, MGLL, LAMA2, NRCAM, ZCCHC24, PCDH9, TNNC2, CDH17, S100A11, NFATC3, PDE4DIP, DNAJB2, GOLGA8H, PLAAT3, OASL, ITPRID2, AKR1B1, CTTN, TSPAN7, CSRP1,
LGALS3, KIF13B, IRF7, HBEGF, IGF2R, HERPUD1, XAF1, RBPMS, MAN1C1, NBR1, TRIM22, TTN, TFPI2, COL3A1, CAPN3, PDLIM1, PRKCA, BCAS1, IGF1R, EMP1, IFIT5, SLC12A2, MT1E, RAMP1, GBP2,
FEZ1, SPATA20, DST, ACTA2, BAMBI, CALB1, BIN1, MYBPC1, COX7A1, SPTBN1, HOMER1, KDSR, TUBB2B, IFITM1, CDA, NFIB, SLC2A6, RCBTB2, SCRG1, HEPH, MAP4, NPC1, IFI35, MYOT, FRMD4B,
SERPINB2, MACF1, TMEM100, IRF9, TNNC1, NACC2, PAMR1, COL14A1, PLPP1, GPR137B, TXNIP, SPATS2L, OLFML3, CASP7, RRBP1, MXRA5, IER5, SNAI2, GPRC5A, MUC13, CTSK, SLC18A1, LIMK2, S100A4, PARP12,
MT1X, CTH, PTN, NAV3, ATP10B, EEF1D, PLEKHB1, EPB41L3, GALNT2, TUBA4A, DUSP5, ALOX5, DACH1, GRB10, KLHL21, FHL2, PHLDA3, ARMCX3, ZIC1, COL6A3, PCSK5, TIMM22, ENAH, FGF1, LAMB1,
F8, AAMDC, CALCA, ECM1, CLEC3B, EIF5B, MYL2, SAMD4A, SFTPB, CLIC5, DPYSL2, CCND2, C1GALT1, PLS3, USP18, TKTL1, COLEC12, MET, ZBTB10, FAXDC2, PRSS3, QKI, ZEB2, GLRX, SAMD9

Gene list: EPOR
erythropoietin receptor. This gene encodes the erythropoietin receptor which is a member of the cytokine receptor family. Upon erythropoietin binding, this receptor activates Jak2 tyrosine kinase which activates different intracellular pathways including: Ras/MAP kinase, phosphatidylinositol 3-kinase and STAT transcription factors. The stimulated erythropoietin receptor appears to have a role in erythroid cell survival. Defects in the erythropoietin receptor may produce erythroleukemia and familial erythrocytosis. Dysregulation of this gene may affect the growth of certain tumors. Alternate splicing results in multiple transcript variants.[provided by RefSeq, May 2010] (NCBI Entrez Gene Database, 2057)
Link: https://ncbi.nlm.nih.gov/gene/2057
